# CPC005 PC3 24H-vegf receptor 3 kinase inhibitor, maz51-10.0

Organism: Homo sapiens
Source: Enrichr library LINCS L1000 Chem Pert
Set type: genes differentially expressed after treatment with a drug or compound
Resource: https://clue.io/

Up-regulated or higher (51):
- GDF10 (growth differentiation factor 10)
- HLA-C (major histocompatibility complex, class I, C)
- SMNDC1 (survival motor neuron domain containing 1)
- LRFN4 (leucine rich repeat and fibronectin type III domain containing 4)
- AQP1 (aquaporin 1 (Colton blood group))
- HNRNPH3 (heterogeneous nuclear ribonucleoprotein H3)
- AKR1B1 (aldo-keto reductase family 1 member B)
- RAD50 (RAD50 double strand break repair protein)
- COX7C (cytochrome c oxidase subunit 7C)
- EI24 (EI24 autophagy associated transmembrane protein)
- FN1 (fibronectin 1)
- P4HA2 (prolyl 4-hydroxylase subunit alpha 2)
- INKA2 (inka box actin regulator 2)
- REX1BD (required for excision 1-B domain containing)
- ATF1 (activating transcription factor 1)
- TFDP1 (transcription factor Dp-1)
- ELF5 (E74 like ETS transcription factor 5)
- ARG2 (arginase 2)
- ADH5 (alcohol dehydrogenase 5 (class III), chi polypeptide)
- PNOC (prepronociceptin)
- ODR4 (odr-4 GPCR localization factor homolog)
- ALDH3A1 (aldehyde dehydrogenase 3 family member A1)
- ERLIN1 (ER lipid raft associated 1)
- KRIT1 (KRIT1 ankyrin repeat containing)
- CEP104 (centrosomal protein 104)
- TAF1A (TATA-box binding protein associated factor, RNA polymerase I subunit A)
- CCND2 (cyclin D2)
- DDX19A (DEAD-box helicase 19A)
- EHD1 (EH domain containing 1)
- ATP5F1D (ATP synthase F1 subunit delta)
- TSR3 (TSR3 ribosome maturation factor)
- KLRC3 (killer cell lectin like receptor C3)
- CYFIP1 (cytoplasmic FMR1 interacting protein 1)
- DYRK2 (dual specificity tyrosine phosphorylation regulated kinase 2)
- TBXA2R (thromboxane A2 receptor)
- SZRD1 (SUZ RNA binding domain containing 1)
- BCL7C (BAF chromatin remodeling complex subunit BCL7C)
- H2BC4 (H2B clustered histone 4)
- OR2B2 (olfactory receptor family 2 subfamily B member 2)
- C1orf116 (chromosome 1 open reading frame 116)
- NOS3 (nitric oxide synthase 3)
- AMDHD2 (amidohydrolase domain containing 2)
- EMC7 (ER membrane protein complex subunit 7)
- PNP (purine nucleoside phosphorylase)
- TNFRSF4 (TNF receptor superfamily member 4)
- ENDOU (endonuclease, poly(U) specific)
- SGF29 (SAGA complex associated factor 29)
- CLDN7 (claudin 7)
- CDHR1 (cadherin related family member 1)
- PHKB (phosphorylase kinase regulatory subunit beta)
- EPAS1 (endothelial PAS domain protein 1)

Down-regulated or lower (20):
AMD1, AMZ2, APOE, ARHGAP25, BCAR3, BNC2, CASKIN2, CES3, CHRNA5, COPS8, DSN1, DUSP3, HSPB1, LSR, MVB12B, MYL9, NPHP4, PPP1CA, PSORS1C2, REEP5
